Organism: Homo sapiens
Source: Harmonizome dataset DeepCoverMOA Drug Mechanisms of Action
Set type: drug perturbation
Association: gene-small molecule associations by differential expression of gene following small molecule perturbation
Measurement: protein expression by mass spectrometry

High expression (100):
- COL17A1 (collagen type XVII alpha 1 chain)
- PRG4 (proteoglycan 4)
- IFIT1 (interferon induced protein with tetratricopeptide repeats 1)
- OASL (2'-5'-oligoadenylate synthetase like)
- MYH16 (myosin heavy chain 16)
- IFIT3 (interferon induced protein with tetratricopeptide repeats 3)
- AXIN2 (axin 2)
- MRPL57 (mitochondrial ribosomal protein L57)
- PIEZO2 (piezo type mechanosensitive ion channel component 2)
- HBA1 (hemoglobin subunit alpha 1)
- AHR (aryl hydrocarbon receptor)
- METTL22 (methyltransferase 22, Kin17 lysine)
- F5 (coagulation factor V)
- PEX7 (peroxisomal biogenesis factor 7)
- ATL1 (atlastin GTPase 1)
- TMEM41B (transmembrane protein 41B)
- TIMM10B (translocase of inner mitochondrial membrane 10B)
- TRIM29 (tripartite motif containing 29)
- BTN2A1 (butyrophilin subfamily 2 member A1)
- RPL34 (ribosomal protein L34)
- MCOLN1 (mucolipin TRP cation channel 1)
- KCTD20 (potassium channel tetramerization domain containing 20)
- SPRED2 (sprouty related EVH1 domain containing 2)
- KHK (ketohexokinase)
- RPL30 (ribosomal protein L30)
- APLP1 (amyloid beta precursor like protein 1)
- PREX1 (phosphatidylinositol-3,4,5-trisphosphate dependent Rac exchange factor 1)
- WDR90 (WD repeat domain 90)
- ISG15 (ISG15 ubiquitin like modifier)
- PHF1 (PHD finger protein 1)
- SLC43A3 (solute carrier family 43 member 3)
- SET (SET nuclear proto-oncogene)
- POLR2L (RNA polymerase II, I and III subunit L)
- CHST7 (carbohydrate sulfotransferase 7)
- USP27X (ubiquitin specific peptidase 27 X-linked)
- ELOB (elongin B)
- CLK1 (CDC like kinase 1)
- RPL37A (ribosomal protein L37a)
- TNS4 (tensin 4)
- PRF1 (perforin 1)
- SNRPF (small nuclear ribonucleoprotein polypeptide F)
- MTRF1 (mitochondrial translation release factor 1)
- TTC9C (tetratricopeptide repeat domain 9C)
- TMEM222 (transmembrane protein 222)
- LIPT2 (lipoyl(octanoyl) transferase 2)
- DCLRE1B (DNA cross-link repair 1B)
- NIN (ninein)
- TMUB1 (transmembrane and ubiquitin like domain containing 1)
- STARD5 (StAR related lipid transfer domain containing 5)
- CCNL1 (cyclin L1)
- XPNPEP3 (X-prolyl aminopeptidase 3)
- SEMA6B (semaphorin 6B)
- ALKBH5 (alkB homolog 5, RNA demethylase)
- FBXL2 (F-box and leucine rich repeat protein 2)
- PHC1 (polyhomeotic homolog 1)
- CROCC2 (ciliary rootlet coiled-coil, rootletin family member 2)
- BAG4 (BAG cochaperone 4)
- TRAIP (TRAF interacting protein)
- TOR4A (torsin family 4 member A)
- NAGS (N-acetylglutamate synthase)
- MIEF1 (mitochondrial elongation factor 1)
- NDUFA6 (NADH:ubiquinone oxidoreductase subunit A6)
- C12orf60 (chromosome 12 open reading frame 60)
- MALSU1 (mitochondrial assembly of ribosomal large subunit 1)
- PLEKHB2 (pleckstrin homology domain containing B2)
- YAE1 (YAE1 maturation factor of ABCE1)
- EMP3 (epithelial membrane protein 3 (MAM blood group))
- ZNF749 (zinc finger protein 749)
- TRMT112 (tRNA methyltransferase activator subunit 11-2)
- ZMYM6 (zinc finger MYM-type containing 6)
- HTT (huntingtin)
- IRAG1 (inositol 1,4,5-triphosphate receptor associated 1)
- FKBP4 (FKBP prolyl isomerase 4)
- RABAC1 (Rab acceptor 1)
- LMCD1 (LIM and cysteine rich domains 1)
- CCNL2 (cyclin L2)
- PLA2G6 (phospholipase A2 group VI)
- FBXO44 (F-box protein 44)
- SLC29A2 (solute carrier family 29 member 2)
- TUSC2 (tumor suppressor 2, mitochondrial calcium regulator)
- CCNQ (cyclin Q)
- MRPL46 (mitochondrial ribosomal protein L46)
- SPIN4 (spindlin family member 4)
- TTC14 (tetratricopeptide repeat domain 14)
- PTGES (prostaglandin E synthase)
- ACTN4 (actinin alpha 4)
- MRPS14 (mitochondrial ribosomal protein S14)
- DUSP4 (dual specificity phosphatase 4)
- DUSP6 (dual specificity phosphatase 6)
- PRPS1 (phosphoribosyl pyrophosphate synthetase 1)
- ATP5F1C (ATP synthase F1 subunit gamma)
- NIPA2 (NIPA magnesium transporter 2)
- SLC19A2 (solute carrier family 19 member 2)
- TIGD1 (tigger transposable element derived 1)
- FTL (ferritin light chain)
- LYST (lysosomal trafficking regulator)
- USP19 (ubiquitin specific peptidase 19)
- NIPA1 (NIPA magnesium transporter 1)
- CREBZF (CREB/ATF bZIP transcription factor)
- DUSP5 (dual specificity phosphatase 5)

Low expression (98):
- MARCHF7 (membrane associated ring-CH-type finger 7)
- CACNB3 (calcium voltage-gated channel auxiliary subunit beta 3)
- BHLHA15 (basic helix-loop-helix family member a15)
- HNRNPU (heterogeneous nuclear ribonucleoprotein U)
- C4orf33 (chromosome 4 open reading frame 33)
- PIP (prolactin induced protein)
- DOCK3 (dedicator of cytokinesis 3)
- TIMM9 (translocase of inner mitochondrial membrane 9)
- TRAPPC6A (trafficking protein particle complex subunit 6A)
- ATMIN (ATM interactor)
- XBP1 (X-box binding protein 1)
- NOTCH3 (notch receptor 3)
- FAU (FAU ubiquitin like and ribosomal protein S30 fusion)
- XYLT2 (xylosyltransferase 2)
- ABRAXAS1 (abraxas 1, BRCA1 A complex subunit)
- TBC1D13 (TBC1 domain family member 13)
- ZNF689 (zinc finger protein 689)
- JARID2 (jumonji and AT-rich interaction domain containing 2)
- NR1D1 (nuclear receptor subfamily 1 group D member 1)
- HMGCR (3-hydroxy-3-methylglutaryl-CoA reductase)
- PARP3 (poly(ADP-ribose) polymerase family member 3)
- COMMD8 (COMM domain containing 8)
- CYP1A1 (cytochrome P450 family 1 subfamily A member 1)
- AGTPBP1 (ATP/GTP binding carboxypeptidase 1)
- RPL29 (ribosomal protein L29)
- ABCA2 (ATP binding cassette subfamily A member 2)
- ATF6B (activating transcription factor 6 beta)
- NAA38 (N-alpha-acetyltransferase 38, NatC auxiliary subunit)
- LAMB2 (laminin subunit beta 2)
- FCHSD2 (FCH and double SH3 domains 2)
- MSLN (mesothelin)
- BAIAP2 (BAR/IMD domain containing adaptor protein 2)
- GPC1 (glypican 1)
- ITFG2 (integrin alpha FG-GAP repeat containing 2)
- FARP2 (FERM, ARH/RhoGEF and pleckstrin domain protein 2)
- FDFT1 (farnesyl-diphosphate farnesyltransferase 1)
- RPL36AL (ribosomal protein L36a like)
- SELENOW (selenoprotein W)
- RPS27A (ribosomal protein S27a)
- H6PD (hexose-6-phosphate dehydrogenase/glucose 1-dehydrogenase)
- DST (dystonin)
- AZIN1 (antizyme inhibitor 1)
- BBS1 (Bardet-Biedl syndrome 1)
- TNFRSF10D (TNF receptor superfamily member 10d)
- SH3BGRL2 (SH3 domain binding glutamate rich protein like 2)
- GLRX (glutaredoxin)
- RAB37 (RAB37, member RAS oncogene family)
- SLC25A28 (solute carrier family 25 member 28)
- MBOAT2 (membrane bound glycerophospholipid O-acyltransferase 2)
- ADGRG1 (adhesion G protein-coupled receptor G1)
- RASSF2 (Ras association domain family member 2)
- TIMM22 (translocase of inner mitochondrial membrane 22)
- CERS4 (ceramide synthase 4)
- VMP1 (vacuole membrane protein 1)
- ADGRF1 (adhesion G protein-coupled receptor F1)
- ZNF14 (zinc finger protein 14)
- FAM185A (family with sequence similarity 185 member A)
- COPS4 (COP9 signalosome subunit 4)
- PSIP1 (PC4 and SRSF1 interacting protein 1)
- ZNF485 (zinc finger protein 485)
- CYB5D2 (cytochrome b5 domain containing 2)
- RPL23A (ribosomal protein L23a)
- PUDP (pseudouridine 5'-phosphatase)
- APOB (apolipoprotein B)
- LTBP3 (latent transforming growth factor beta binding protein 3)
- FZD1 (frizzled class receptor 1)
- ALKBH7 (alkB homolog 7, RNA demethylase)
- HECW2 (HECT, C2 and WW domain containing E3 ubiquitin protein ligase 2)
- MYH7B (myosin heavy chain 7B)
- RPL36A (ribosomal protein L36a)
- GET1 (guided entry of tail-anchored proteins factor 1)
- CD109 (CD109 molecule)
- RHBDD1 (rhomboid domain containing 1)
- ADPRH (ADP-ribosylarginine hydrolase)
- ZNF354A (zinc finger protein 354A)
- VWDE (von Willebrand factor D and EGF domains)
- FKTN (fukutin)
- MROH1 (maestro heat like repeat family member 1)
- EIF3K (eukaryotic translation initiation factor 3 subunit K)
- ZFP90 (ZFP90 zinc finger protein)
- USP43 (ubiquitin specific peptidase 43)
- SLC67A1 (solute carrier family 67 member 1)
- SIL1 (SIL1 nucleotide exchange factor)
- TRIB3 (tribbles pseudokinase 3)
- ALDH1A2 (aldehyde dehydrogenase 1 family member A2)
- ERG28 (ergosterol biosynthesis 28 homolog)
- CRIM1 (cysteine rich transmembrane BMP regulator 1)
- RHBDD2 (rhomboid domain containing 2)
- ZNF296 (zinc finger protein 296)
- PLEKHG5 (pleckstrin homology and RhoGEF domain containing G5)
- EPB41 (erythrocyte membrane protein band 4.1)
- FARP1 (FERM, ARH/RhoGEF and pleckstrin domain protein 1)
- DNAH8 (dynein axonemal heavy chain 8)
- AFAP1L1 (actin filament associated protein 1 like 1)
- ERCC6L2 (ERCC excision repair 6 like 2)
- FGFBP1 (fibroblast growth factor binding protein 1)
- ALDH1A3 (aldehyde dehydrogenase 1 family member A3)
- ACY1 (aminoacylase 1)

Gene list: Entospletinib
Link: https://pubchem.ncbi.nlm.nih.gov/compound/59473233
